Set: influenza A_mouse_lymph node, 7 days post-infection_GSE57453_microbe:335
Species: Mus musculus
Database: Enrichr library Microbe Perturbations from GEO
Study: GSE57453
Set type: genes differentially expressed after infection
Resource: http://www.ncbi.nlm.nih.gov/geo/

Up-regulated or higher (363):
Igkc, Gm10481, Speer3, Anapc13, Rab30, Psmc1, Tuba1c, Magt1, Snx2, Ikzf3, Psmd1, Trp53inp1, Sdf2l1, Mix23, Rpn1, Hnrnpc, Dap, Psma2, H3c11, Ppa1, Ddx1, Igkv4-59, Ube2j1, Jchain, Scd1,
Plk1, Pdia6, LOC637260, Snx22, Atp5mj, Ndufa1, Ufsp2, H2ac19, Emg1, Rrm2, Lmnb1, Atp6v1f, Ndufb6, Dnajb11, Sel1l, Mrps21, Erlec1, Cd22, Lgals1, Morf4l2, Ranbp1, Sars1, Zcchc9, Calr, Rrbp1,
Agbl5, Casp1, Txn1, Igkv5-43, Sar1a, H2ac23, Bhlhe41, H1f0, Hpf1, Ctsh, Gdi2, Smim7, Tipin, H4c4, Igkv1-117, H4c3, Sec11c, Ccnb1, Ezh2, Dazap2, Ly6a, Iglc3, Ube2c, Supt4b, Tram2,
Edem1, Cox7b, Dad1, Igk-V28, Tmed10, Rasgrp3, Prr11, Mif, Ly86, Pld4, Pomp, Grn, Psmd6, Zbtb8os, Igkv8-30, Ndufa9, Mki67, Ssr1, Psmb6, Septin11, Tent5c, Cd24a, H3c10, St6gal1, Ybx3,
H1f2, Ighg3, Pou2af1, RAB1, Pafah1b3, H2ac15, Sec61g, Ssr2, Plac8, Ift20, Hsp90b1, Cd79b, Tubb4b, Gzma, Igkv10-96, Plp2, Snrpd2, Psmb4, Fndc3a, Rpn2, Hmgb2, Atp5me, Tmem50a, Gm5523, Pdia4,
Ndufc2, Fabp5, Prdx1, Ssr3, Igkv6-23, Psma1, Spcs3, D17H6S56E-5, Fcrla, Scpep1, Oosp1, Bank1, H2az1, Tmem50b, Gm3579, Birc5, Hspa5, Serinc3, Slamf7, H2ac22, Myl4, Eif2s3x, Cops6, Top1, Tacc3,
Hat1, H2-Aa, Cd74, Top2a, Igkv9-120, H1f5, Syvn1, Cenph, Snrpd1, Bcl11a, Rpl28, H3c2, Cox6b1, Aldoa, H2-Ab1, Ostc, Sec61b, Psma3, Ighv14-2, Rtcb, Cops5, Igkj1, Ckap4, Ly6c1, Igkv4-80,
H2bc9, Mzb1, Tmbim4, Igkv6-15, Atf6, H2ac7, Stt3a, Mrps18c, Dbi, Psmc5, Igha, Ero1b, Atp5mc2, Ndufa12, S100a6, Copb2, H2ac21, H3c3, Cox4i1, Lsm8, Cks1b, Krtcap2, Gm6981, Slpi, Sap18b,
Spcs2, Creld2, Sem1, Glrx, Rnase6, Cfdp1, Gm12070, Erp44, Ly6e, Tcp1, Atp5f1e, Atp5if1, Lman1, Samhd1, Sp140l2, Igkv4-68, H2bc14, Rplp1, Gpx1, H2-DMb2, H2ac18, Pon3, Ifitm3, Ifi30, Slc25a4,
Dynlt1a, Dnajc3, Mmadhc, Bmp2k, Alg8, Hmgn2, Pgk1, Cybb, Nme2, Mybl1, Ergic1, Mrpl42, Ddost, Rpl10, Etfb, Akr1a1, Ncapg, H3c6, 2610524H06Rik, Igkv1-135, Eif2s1, Smc2, Spcs1, H2bc13, HIST1H2AP,
Pclaf, Tcf4, Igk-V1, Derl3, Cltc, Capg, Arln, Irf4, Cenpk, Prdx4, Entpd1, Cd180, Gm10069, Ighm, Tnfrsf13c, Manf, Kpna2, Gm5177, Psmb9, Enpp1, Ighv1-72, Ms4a1, H2bc11, Cenpe, Ighv1-26,
Sypl1, Smdt1, Fkbp2, Tuba1b, Psma7, Rps10, Mdh1, Igh-VX24, H13, Psma5, Sod1, Edem3, Nedd8, Ssrp1, H2bc7, Atp5mc3, Plek, Txndc11, Hdlbp, Ndufb7, Itga4, Gapdh, Canx, H4c9, Xbp1,
Rnf7, Gm6682, H4c2, Uqcrq, Mef2c, Cd81, Fau, Rexo2, H4c1, Ell2, Eaf2, Igkv6-20, Rbm3, Serp1, Ccna2, Stmn1, Ywhae, H3c8, Psmb7, Crip1, Sp140l1, Mtdh, Rps26, Kdelr2, Rps27l,
Phf5a, Psmc3, Cox17, Fcrl1, Blnk, Anxa2, Speer1m, Eif3m, Gzmb, Tpx2, Sec61a1, Rpl13, S100a11, V165-D-J-C mu, Ssr4, H2-DMa, Herpud1, H2-Eb1, Cks2, Slc25a5, Ifi27l2a, H2ac25, Eif3k, Slc43a3, Hmgn5,
Gpr171, Selenos, S100a4, Nme1, Csnk2b, Alcam, Calm3, A530040E14Rik, Psma6, Laptm4a, Ccnb2, LOC433053, Ebf1

Down-regulated or lower (237):
5730408K05Rik, AB124611, Abi1, Acadm, Acbd3, Acp5, Acyp1, AI503316, Akap13, Akap8, Alas2, Anp32a, Arf3, Arhgap4, Arhgap9, Arhgdib, Arhgef1, Arid1a, Arl4c, Arpc2, Arrb2, Art2b, Atf7ip, Atp1b1, Atp1b3,
AY036118, Bcl11b, Bcl2, Bclaf1, Bex3, Bnip3l, Bpgm, Ccdc25, Ccnd2, Ccr7, Ccr9, Cd2, Cd27, Cd3d, Cd3e, Cd3g, Cd5, Cd8a, Cd8b1, Cd96, Chd2, Chd3, Chd4, Clk1, Cotl1,
Cox20, Creb1, Ctsw, Cul3, Dapl1, Ddx5, Dgka, Dnaja1, Dock2, Dynlrb1, Eeig1, Eif4a2, Epsti1, Ets1, Evl, Fndc9, Frat2, Fxyd5, Fyb1, Fyn, G530012D18Rik, Gas5, Gimap3, Gm10548, Atp6-ps,
Gm12191, Gm15455, Gvin4, Gnai3, Grap2, Gtf2i, H2-K1, Hba-a1, Hbb-b1, Hbb-bt, Hmgn1, Hnrnpf, HPVC-PS, Hspa8, Hsph1, Igfbp4, Il2rg, Il4ra, Il6st, Il7r, Itgb2, Itk, Jak1, Kbtbd11, Klf2,
Klf7, Kmt2a, Laptm5, Lasp1, Lat, Lbh, Lck, Lcp1, Lcp2, Ldb1, Lef1, Lsp1, Ltb, Macf1, Malat1, Max, Med11, Mir423, Mir703, Ms4a6b, Msn, mt-Co2, Nabp1, Npm1, Nsa2,
Nsmce2, Nxf1, Pabpc1, Pak2, Pdcd4, Pfdn2, Pfn1, Phlda1, Ppp1r12a, Ppp2r5a, Prkacb, Prkch, Prkcq, Prrc2c, Psg23, Ptp4a1, Ptprc, Rab10, Rab8b, Ranbp9, Rap1b, Rapgef6, Rasal3, Rasgrp1, Rbm25,
Rbm38, Rbm39, Rbm5, Rela, Rgs10, Rgs2, Rn18s, Rn4.5s, Rn7sk, Rnf114, Rnf169, Rpl26, Rpl30, Rpl38, Rpl5, Rps28, Rps6, Rps7, Rs5-8s1, Rsrc2, Rsu1, Rtf1, S1pr1, Samd9l, Satb1,
Scarna17, Scnm1, Sell, Septin1, Serbp1, Serinc4, Sfpq, Sh3kbp1, Shisa5, Slfn1, Smad7, Smarca2, Smc4, Smurf2, Snapc5, Snca, Snora3, Snora5c, Snord104, Snrnp70, Snrpd3, Spred2, Sptbn1, Srpk1, Srrm2,
Srsf10, Srsf5, Ss18, Stk38, Stoml2, Sumo1, Syf2, Tcf7, Trgv6, Tent4b, Tesk1, Thy1, Tlk2, Tmem223, Tmem230, Tmsb10, Tnfaip3, Tox, Trp53, Tpm4, Trav12-2, Trav14d-3-dv8, Tuba1a, Txnip, Ube2d3,
Ugcg, Usp25, Vasp, Vezf1, Vpreb1a, Vps26b, Wbp2nl, Wtap, Xcl1, Ythdc1, Ywhaz, Zfp36
